Gene list: BRD-A89333723_-666_MCF7_6.0_h_10.0_um
Species: Homo sapiens
Database: Harmonizome dataset LINCS L1000 CMAP Signatures of Differentially Expressed Genes for Small Molecules
Set type: small molecule perturbation
Association: gene-small molecule associations by differential expression of gene following small molecule perturbation
Measurement: gene expression by L1000 assay

Increased expression (23):
- FASN (fatty acid synthase)
- G6PD (glucose-6-phosphate dehydrogenase)
- IGL (immunoglobulin lambda locus)
- 1060P11.3
- GAL (galanin and GMAP prepropeptide)
- GUSBP11 (GUSB pseudogene 11)
- GRIA2 (glutamate ionotropic receptor AMPA type subunit 2)
- FRY (FRY microtubule binding protein)
- CA1 (carbonic anhydrase 1)
- HMG20B (high mobility group 20B)
- COLEC12 (collectin subfamily member 12)
- MEX3D (mex-3 RNA binding family member D)
- ADM (adrenomedullin)
- EZR (ezrin)
- MTA1 (metastasis associated 1)
- RBPJ (recombination signal binding protein for immunoglobulin kappa J region)
- HLA-DQA1 (major histocompatibility complex, class II, DQ alpha 1)
- CDH3 (cadherin 3)
- CD14 (CD14 molecule)
- TNFSF10 (TNF superfamily member 10)
- TNFRSF21 (TNF receptor superfamily member 21)
- LGALS8 (galectin 8)
- CXCL10 (C-X-C motif chemokine ligand 10)

Decreased expression (30):
- ITGAV (integrin subunit alpha V)
- ATP6V0E1 (ATPase H+ transporting V0 subunit e1)
- COX11 (cytochrome c oxidase copper chaperone COX11)
- H4C3 (H4 clustered histone 3)
- HPRT1 (hypoxanthine phosphoribosyltransferase 1)
- RPS11 (ribosomal protein S11)
- PRPS2 (phosphoribosyl pyrophosphate synthetase 2)
- TOB1 (transducer of ERBB2, 1)
- SPRY2 (sprouty RTK signaling antagonist 2)
- FAM171A1 (family with sequence similarity 171 member A1)
- EPCAM (epithelial cell adhesion molecule)
- RPS27L (ribosomal protein S27 like)
- LYPLA1 (lysophospholipase 1)
- CCL20 (C-C motif chemokine ligand 20)
- IL1R1 (interleukin 1 receptor type 1)
- DDAH1 (dimethylarginine dimethylaminohydrolase 1)
- ATP6V0B (ATPase H+ transporting V0 subunit b)
- CLDN10 (claudin 10)
- NQO1 (NAD(P)H quinone dehydrogenase 1)
- ADD3 (adducin 3)
- SPINK1 (serine peptidase inhibitor Kazal type 1)
- PTX3 (pentraxin 3)
- DKK1 (dickkopf Wnt signaling pathway inhibitor 1)
- CNIH1 (cornichon family member 1)
- PRPF40A (pre-mRNA processing factor 40A)
- TXNDC9 (thioredoxin domain containing 9)
- GTF3A (general transcription factor IIIA)
- GPM6B (glycoprotein M6B)
- ZBTB18 (zinc finger and BTB domain containing 18)
- TSPYL5 (TSPY like 5)
